Organism: Homo sapiens
Source: Harmonizome dataset LINCS L1000 CMAP Chemical Perturbation Consensus Signatures
Set type: small molecule perturbation
Association: gene-small molecule associations by differential expression of gene following small molecule perturbation
Measurement: gene expression by L1000 assay

Increased expression (1):
- PRKCH (protein kinase C eta)

Decreased expression (1):
- GAPDH (glyceraldehyde-3-phosphate dehydrogenase)

Gene set: BRD-K15277331
